Analogs Quassinoid Hematologic Malignancies GSE130728 1
Homo sapiens, Enrichr library RNAseq Automatic GEO Signatures Human

Study: GSE130728
Set type: genes differentially expressed between conditions of a GEO RNA-seq study

Up-regulated or higher (250):
TOMM34 DCAF8 MCM5 MARCHF7 ATP6V1H NUP93 MPC1 IFIT2 HAUS2 PPID COPS3 CNOT10 EDRF1 SRSF3 RNF115 PSMC6 H4C11 FNTA WASHC2A HMGXB3 WDR75 BRCA2 EXOSC9 CWF19L1 KIF20B
SAP30BP TLK2 GDAP1 DEPDC1 CYB5R4 YY1AP1 DDX20 H2BC15 TYK2 CHORDC1 DHRS2 CYLD NBPF11 FIP1L1 ATAD2B CPSF3 H2AC19 NBPF12 KLF6 RBL1 BRD2 ZNF140 HNRNPM BRAF ITGB3BP
KPNA2 SRRT H1-4 ORC1 MDC1 SF3A3 VPS11 IKBKE MCM6 SLU7 BCLAF1 CEP295 EIF2B5 BIRC5 H2BC27P NUP54 MTMR9 POLB ZNF184 RIOK2 FERRY3 BORA STAG1 INTS12 MCM3
ARL8B ZPR1 FO538757.1 HDIP1 ARFGEF2 NBPF14 ICAM1 KIF18A E2F1 TANK NDC80 H4C9 SNAPC4 HMMR NOP58 PRKAB1 GORAB ESCO2 PPIG RAE1 PSMD13 SCAF8 H4C2 XPO7 RSRC2
SNRNP40 IFRD1 DRG1 AUP1 WASH7P MICU2 RUVBL1 YTHDC2 ILKAP BRAP H2BC12 COPS5 DBF4 HJURP NCAPG TAPT1 ZBTB2 NFKBIB GOSR1 GOLGA2 BZW1 GTF2H1 SMG7 H2AC18 CHEK1
AKAP8L RACGAP1 NOTCH2NLA LIG4 SMG1P2 DDX52 POC5 YAF2 VEZF1 BRCA1 TUBB4B UBC UTP14A CCDC174 CWC25 SMC4 NUS1 PLAA H3-3B HSF2 DTL G2E3 DDX39B RIOK3 PSMC1
H2AC17 NVL RRAS2 CDC37 LRR1 TEX10 H2AC8 NT5C2 BRIX1 SFPQ LSM3 IFIH1 MRM2 H2AC14 CCNL1 POLR1F H2BC7 H2BC17 DLGAP5 EZH2 TTK H4C8 MRRF ZMPSTE24 H2BC12L
ATP6V0B DNAJC7 TXNL4A COG4 C3orf38 TRIT1 RFC2 GOPC RLIG1 SLC25A25 H4C5 MCM10 TRA2A USP39 HSPA4 MITD1 SIRT1 SUPV3L1 SRSF6 DNMT1 KIF11 NEDD4L SRSF10 PYROXD1 MCM2
PSMD6 UBAP1 UHRF2 GGNBP2 ZNF92 OBI1 NBPF10 POLR3C CENPE JADE2 FAM13B ORC5 H4C3 DZIP3 UAP1L1 CDT1 DNTTIP2 UVRAG PIGT PYURF IKZF3 ANAPC7 H2AC12 TRA2B PPP2R2A
NAA15 H3C4 RFWD3 RBM4 MCM7 RPA2 SGO2 CCT6A3P SAAL1 DNAJB2 DHX29 PIK3C3 WDR48 KIF2C PTBP2 NFKBIL1 PSMC3 CENPC AGFG1 SWAP70 RELB H4C4 DHX9 BAZ1B NBPF19

Down-regulated or lower (250):
AARS1, ACAP1, ACTB, AHCY, AHNAK, ALDOA, ALDOC, ANXA2, AP3S1, APOBEC3G, APOL1, APOL2, APOL6, ARHGAP18, ASNS, ATF3, ATL3, BCAT1, BCL2, BCL2A1, BNIP3, BNIP3L, BST2, BTN3A1, BTN3A2,
BTN3A3, C4B, CALCOCO1, CALM3, CASP4, CCNG1, CCR7, CD48, CD74, CEBPZOS, CEP128, CH507-9B2.3, CHCHD10, CLEC2D, CLNS1A, CSDE1, CYTIP, DDIT4, DNAJB9, DRAM1, DSE, DUSP5, EDEM1, EEF1A1, EEF1A1P10,
EEF1A1P11, EEF1A1P12, EEF1B2, EEF1G, EEF2, EIF2S3, EIF4B, EIF4EBP1, ENO1, ENTPD1, EPHA4, ERAP1, ERAP2, ERO1A, FAM162A, FTH1, FTL, GAPDH, GBE1, GBP1, GFPT1, GM2A, GNAI2, GPI, GYPC,
HDLBP, HERPUD1, HHLA2, HILPDA, HK2, HLA-DOA, HLA-DPA1, HLA-DPB1, HLA-DQA1, HLA-DRA, HLA-DRB1, HMOX1, HNRNPA1, HSP90B1, HSPA5, HSPA8, HSPD1, IFI44L, IFITM1, IFITM2, IFNGR2, IGKC, IMPDH2, INSIG2, INSR,
IPO5, IRF4, ISG20, ITGA4, JDP2, JRKL, KDM3A, KIF21A, LDHA, LGMN, MACROD2, MKNK2, MLEC, MLH3, MPI, MSN, MT-ND1, MT-ND2, MT-ND3, MT-ND6, MTHFD2, MYC, MYH10, MYO1B, MZB1,
NABP1, NAP1L1, NFE2L1, NME2, NPM1, NREP, NUP210, OAS1, OAS2, OGDH, OXA1L, P2RY8, P4HA1, P4HB, PABPC1, PABPC4, PALM2AKAP2, PAM, PARP1, PARP9, PDIA4, PDIA6, PDK1, PDLIM1, PFKFB4,
PFKP, PGAM1, PGGHG, PGK1, PGM1, PKM, PLOD1, PLOD2, POFUT4, PPIB, PSAT1, PTMA, RACK1, RAP2B, RHOC, RNASET2, RNF213, RNF41, RP11-466H18.1, RP11-641D5.1, RPL10, RPL11, RPL12, RPL13A, RPL14,
RPL15, RPL17, RPL19, RPL23, RPL23A, RPL26, RPL27A, RPL3, RPL32, RPL34, RPL35A, RPL37, RPL38, RPL39, RPL3P4, RPL4, RPL41, RPL5, RPL6, RPL7A, RPL9P8, RPLP0, RPN2, RPS11, RPS14,
RPS16, RPS17, RPS2, RPS20, RPS23, RPS24, RPS25, RPS26, RPS27, RPS3, RPS3A, RPS4X, RPS6, RPS8, RPSA, SELPLG, SEPTIN6, SERP1, SH3BP5, SIT1, SLC16A3, SLC25A6, SLC2A1, SLC7A11, SLFN11,
SLFN5, SPCS3, SSR2, SSR3, STAT1, TES, TMEM263, TNFRSF10D, TPI1, TPM4, TPT1, TRIM56, TUBA1C, TXNDC5, UBD, UBE2L6, VDAC1, VEGFA, VGLL4, VIM, WARS1, WSB1, XPOT, ZNF124, ZNF277
